Gene set: BRD-K65814004_Diphenyleneiodonium chloride_HCC515_24.0_h_10.0_um
Species: Homo sapiens
Database: Harmonizome dataset LINCS L1000 CMAP Signatures of Differentially Expressed Genes for Small Molecules
Set type: small molecule perturbation
Association: gene-small molecule associations by differential expression of gene following small molecule perturbation
Measurement: gene expression by L1000 assay

Increased expression (79):
PLAT, CXCL14, FOSL1, UGDH, LTF, TFF1, H2AC6, NPY1R, MMP13, CD24, IFI27, ENPP1, ACKR3, COMP, PTX3, TIPARP, MYO6, DKK1, SLC7A11, GASK1B, F2R, ASPN, CTSE, HDAC9, 1060P11.3,
ABAT, CDH11, ACSL5, DDIT3, DUSP6, TGFB2, CELF2, SDC4, ADD3, KRT19, PEG10, CD9, NEDD4L, CYBRD1, GADD45A, SMAD3, CHST15, BNIP3, ANXA10, EMP1, ASNS, RELB, SRRM2, PELI1, CYP1B1,
ICAM1, SOX9, MIR22HG, GSTM3, NTRK2, IL6ST, PNMA2, AK4, PTTG1IP, HMOX1, SQSTM1, F2RL1, SCUBE2, SERPINA1, PDGFA, KDM4B, AREG, ESR1, OLFM4, THBS1, ACBD3, PLAU, TNIP1, TRIB3, VEGFA,
SLC16A3, IGF2BP3, LDLR, FKBP14

Decreased expression (40):
BPIFA1 BZW2 CCT2 CD200 CHL1 CX3CR1 DEFB1 ENPP2 EPN2 FABP5 GRSF1 HOPX HSPA8 IMPA2 ITM2A KIF20A LYPD3 MAGEA12 MAGEA3 MAGEA6 MAPKAPK3 MEF2C MEIS1 NETO2 NID2
NR4A2 PLK1 RELN RGS1 RGS2 RXYLT1 SERPINB3 SERPINB4 SMAGP SUCLG2 TGM2 TNNT1 TPD52L1 TPM1 VAV3
